Organism: Homo sapiens
Source: Enrichr library RNAseq Automatic GEO Signatures Human
Set type: genes differentially expressed between conditions of a GEO RNA-seq study

Up-regulated or higher (250):
ACKR3 ADNP AFAP1 AFF1 AHCYL1 AKAP12 AMACR ANXA10 AREG ARID5B ARL5B ARRDC3 ATF3 ATG101 ATXN7 AVPI1 B4GALT1 BAG1 BCAR3 BCL2L11 BCL3 BCL6 BCL7A BDNF BTBD3
BTG1 C10orf67 C9orf72 CASP9 CASZ1 CBX8 CCL2 CD200 CD24 CD274 CD55 CDC42EP2 CEBPD CEMIP2 CES3 CFAP251 CH507-42P11.8 CHMP1B CHSY1 CITED4 CLDN1 CLDND1 CNKSR3 COL3A1 CPEB4
CREB3L2 CRISPLD2 CSNK1E CSNK1G3 CSRP1 CTNNB1 CTTNBP2NL CYP26B1 CYRIA DDIT4 DEPDC7 DGKE DMBT1 DNAJB9 DUSP1 DUSP8 EFNA1 EGLN1 EPAS1 EPHA5 ETS2 FAM167A FGF9 FHDC1 FIGN
FJX1 FLRT3 FOSL2 FOXC1 FOXO1 FRAT1 FRAT2 FST FSTL3 GAS1 GFPT1 GLRX GPCPD1 GPRC5A HDAC5 HECA HEG1 HERPUD1 HEXIM1 HIVEP1 HROB ID3 IGF1R IL11 IL15
IL1RAP IL24 ING1 IRS1 IRX1 IRX2 ISG20 ISL2 ITPKB ITPRIP JMY KBTBD11 KCNK2 KIT KLF4 KLF9 KMT5C KRT16 KRT17 LATS2 LBH LIN7C LITAF LMO4 LRRC1
LURAP1L MAFF MAFK MALSU1 MAP3K8 MARCHF10 MAT2A MBP MED12L MEF2D MEGF9 METRNL MFSD12 MITF MOB3B MYBL1 MYC NEDD9 NFIL3 NFKBIZ NIPA1 NLRP3 NNMT NPC1 NPPC
NPR3 NR2F2 NR3C1 NR4A1 NR4A3 NUAK2 ODC1 OTUD1 PCGF5 PDE4B PDE4D PER1 PHF10 PHLDA3 PKDCC PLEKHA2 PLEKHG3 PLK2 PLPP3 PPM1D PPP1R3B PPP1R3C PRAG1 PRKCE PSD4
PSMD9 PTGES PTP4A1 RAB31 RAP1GAP2 RAPGEF2 RASSF8 RBM39 RBM7 REL RFK RGS2 RHOB RND3 RNF19A RP11-465B22.3 RUNX1 RUNX3 S1PR1 SETD1B SGK1 SHROOM2 SIAH2 SIK1 SIK2
SIRPA SIRT1 SLC16A6 SLC19A2 SLC22A5 SLC26A2 SLC2A3 SLC38A2 SLC39A10 SLC39A6 SLC7A5 SLFNL1 SMAD2 SMIM13 SNRK SOCS3 SPRED2 SUSD6 TBC1D22B TBPL1 TBX3 TCF21 TENT5A TFAP2A TFPI2
TGFBR1 TGIF1 TM4SF1 TMEM170B TNFAIP1 TNFRSF10B TOB1 TRAF4 TRIB1 TSC22D1 TSKU TUFT1 UBE2QL1 UPP1 USP36 VGLL3 WNT1 WNT4 WNT5A ZBTB21 ZNF331 ZNF462 ZNF608 ZNF620 ZRANB1

Down-regulated or lower (250):
ADGRE5, AFTPH, AHDC1, AIFM2, AJUBA, ALS2, ANKRD34A, ANKRD50, AP5B1, ARHGAP11A, ARHGEF18, ARHGEF2, ASPM, AURKA, BAG3, BCAR1, BCL10, BCL9, BET1L, BORA, BUB1B, C11orf68, C1orf198, C8orf58, CAVIN2,
CCAR2, CCDC71, CCDC71L, CCDC85B, CCDC9B, CCN1, CCNA2, CCNB1, CCND1, CCNF, CDC20, CDC23, CDC42EP1, CDC42EP3, CDC42SE1, CDCA2, CDCA3, CDCA8, CDK9, CDR2, CENPA, CENPL, CHAMP1, CIC, CIPC,
CKAP2, CKAP2L, CKS2, CMTR2, CSF1, DAPK3, DAXX, DBF4, DCLRE1C, DCP1B, DDIT3, DDX20, DEPP1, DNAJB1, DNMT3B, DTX2, DUSP6, DYRK2, EGR1, EIF1AD, ELF4, ELK3, EMP1, ENC1, EPM2AIP1,
ERCC6, ERF, ETV4, EVA1A, FBRS, FGF5, FOSL1, FRMD6, FZD2, FZD7, FZR1, G2E3, GADD45A, GADD45B, GAS2L3, GBP3, GDNF, GEMIN7, GLIS2, GTSE1, HDAC7, HJURP, HMGA1, HMGA2, HMOX1,
HOXB2, HOXB3, HYLS1, IER5, IKBKG, INCENP, INKA2, ITGB5, ITPKC, JUN, KATNA1, KBTBD2, KCTD11, KDM3B, KIF18B, KIF23, KIF2C, KIFC1, KLF10, KLF7, KNSTRN, KRT18, KRT8, KRTAP1-5, KRTAP2-3,
LAMC2, LETM2, LRRC42, LRRC8E, LYSMD4, MAD2L1BP, MAP1S, MCL1, MED22, MED7, MIEF2, MKI67, MRPL10, MSL3B, MYEOV, NANOS1, NAPB, NEU3, NIBAN2, NUP62, OXLD1, PCF11, PDGFB, PDLIM2, PEX11A,
PHC2, PHF19, PHF23, PIF1, PLCXD2, PLEKHO1, PLK1, PML, PNRC2, PPL, PPP1R15A, PPP1R18, PSRC1, PTX3, PWWP2A, PXN, PYGO2, RACGAP1, RARA, RASSF1, RASSF7, RFWD3, RGMB, RGS3, RGS4,
RHOG, RIN1, SACK1D, SACK1G, SACK1H, SAP130, SEMA7A, SERTAD3, SERTAD4, SETDB1, SGO2, SH2B3, SH2D5, SHROOM3, SIN3A, SIX4, SLFN12, SMTN, SMURF2, SPDL1, SPHK1, SPOCD1, SPRY4, STAMBPL1, STARD5,
STIL, STX3, SUV39H1, SYNRG, TAB2, TACC3, TBX18, TENT5B, THSD1, TINAGL1, TIPE1, TLR4, TMT1B, TNFRSF12A, TOR4A, TPX2, TRIB2, TRIM21, TRIM32, TRIM59, TRIP10, TRMT10C, TROAP, TUBA1C, TWIST1,
TXNIP, UBALD2, UBE2C, UBN1, USP27X, UTP25, UTP3, VASN, VASP, VDR, VEZF1, VPS72, WEE1, XIRP1, YTHDF2, ZBTB26, ZBTB7B, ZC3H7A, ZNF182, ZNF281, ZNF512, ZNF706, ZNF787, ZSWIM1, ZSWIM4

Set: Salmeterol Roflumilast N-Oxide Rno GSE126981 3
Study: GSE126981
